Set: Astemizole
Species: Homo sapiens
Database: Enrichr library LINCS L1000 Chem Pert Consensus Sigs
Set type: genes differentially expressed after treatment with a drug or compound
Resource: https://maayanlab.cloud/sigcom-lincs/#/Download

Up-regulated or higher (241):
AAMDC, ABCA5, ACKR3, ACVR1, ADD3, ADGRG2, ADH5, ADIPOQ, AHNAK2, AHR, AKR1C1, AKR1C2, AKR1C3, ALCAM, ALDH2, ALOX5, AMIGO2, ANK2, APOD, AQP1, AREG, ARMCX1, ATF3, ATP6V1D, BAG3,
BASP1, BAZ2B, BEX1, BEX4, BHLHE41, BPHL, BTG1, C3, C7, CANT1, CAP1, CAPN3, CAT, CBLB, CCN2, CCNL1, CD55, CDC45, CDCA4, CFB, CHI3L1, CLEC11A, CLGN, CLIC5, COL11A1,
COL16A1, COMP, CRBN, CRIP2, CST1, CSTA, CXCL11, CXCL14, CXCL2, CYP1B1, CYP39A1, DDIT3, DDIT4, DHCR24, DHRS2, DKK4, DMTF1, DPYSL2, DPYSL3, DSP, DUSP4, ECM1, EGR1, EGR2, EGR3,
EMC3, ENPP4, ERG28, ESYT1, FAH, FAP, FCER1A, FCGR2B, FDFT1, FILIP1L, FZD6, G0S2, GALNT6, GCA, GOLT1B, GPR137B, GPX3, GREB1, HBEGF, HLA-DOB, HMGCR, HMGCS1, HMOX1, HPGD, HSD17B11,
HSD17B7, HSPA6, HSPA8, IDI1, IFI27, IGBP1, IL1R1, IL7R, INHBA, INPP4B, INSIG1, IRF9, ITGBL1, JUNB, KRT14, LAMP5, LCP1, LGALS3BP, LRRC15, LSM5, MAGED1, MANF, MAP1LC3B, MATN2, MFAP3L,
MIA3, MICB, MLPH, MMP1, MMP9, MMUT, MPDZ, MSANTD2, MSMO1, MYO1D, NAB1, NDUFB1, NEFH, NET1, NEU1, NOX4, NR4A1, NSG1, NUCB2, NUP85, OXR1, PAN2, PCCA, PCK1, PEG10,
PGM3, PHTF2, PIK3IP1, PITRM1, PLCB4, PLEKHA5, PLIN1, PLXNC1, PNRC1, PPARG, PRAME, PRKCQ, PSMB9, PTHLH, PTPRN2, QPCT, RAP2A, RBP4, RCAN2, RDH11, RECQL, RET, RUNX1, S100A2, S100A4,
S100B, S100P, SC5D, SCG5, SCGB1D2, SCGB2A1, SCGB2A2, SCML1, SEL1L, SELENOP, SERPINA1, SERPINE2, SFRP4, SGPL1, SHOX2, SLC12A2, SLC35A1, SLC38A1, SLC38A2, SMYD3, SNAP25, SPARC, SRGN, ST18, ST3GAL6,
STK10, STUB1, SYBU, SYT1, TACSTD2, TAX1BP1, TCN1, TFF1, TFF3, TGFBI, THBS2, TIMM9, TM7SF2, TMEM176B, TMEM260, TNFAIP8, TNFRSF11B, TPBG, TRIM2, TRIM36, TSC22D1, TSPAN3, TSPAN8, TUBB2A, TWIST1,
TXNDC9, TXNIP, TYRP1, UCP2, USP6NL, VAPB, VGLL4, WASHC4, WIPI1, WNT5A, WT1, XBP1, YPEL5, ZC3H11A, ZFPM2, ZNF410

Down-regulated or lower (247):
SORBS3, RCC1, BMP2, KANK2, SPAG4, NME4, RFC2, SERPINB9, ADAT1, NLRP2, TGM2, DNASE2, PDE4A, NETO2, MT2A, TNFRSF17, RBPMS, SLC6A8, CNN3, MT1X, RUVBL1, REG3A, HIRA, EPCAM, EEF1A2,
TFAP2C, SUV39H1, PXDN, FXN, TPM4, CDK2AP1, NAA15, C4BPA, HSD11B2, EPHX2, FAM120A, OLFML2A, PPP1R3C, FKBP11, CYB561, CAV1, SLC6A14, PARVB, ANP32E, CAVIN1, MRTO4, REG1A, SCARA3, FLNA, S100A9,
MARCKS, P3H2, GALNT14, CCNE1, MYH3, RGCC, PGF, FEZ1, UBE2G2, FOLR1, FAM107A, CIAO3, FABP7, CDC42EP1, NUTF2, S100A10, MT1E, TPD52L1, RAD23B, SRM, MCAM, DDX47, FLNC, KAZN, POLG2,
ABHD17B, ARHGDIB, PACSIN3, PSMD5, PDLIM7, SFTPD, PHKA1, RBM47, PLPP3, GLIPR1, STAP1, ORAI2, SET, PDE8B, MAGEA6, SPARCL1, TSPAN4, HLA-DPB1, SLC2A5, PPP1R14B, HBD, DES, ENTR1, PAXIP1, CARD10,
PRR5, PRKCB, TSPAN12, CNR1, PON3, FSTL3, ZYX, ELAVL1, SSBP1, LSM12, PBX1, NFIC, CREM, PUS7, MAGEA12, MGLL, DLG5, DNASE1L3, NPDC1, DHDDS, SLC16A1, RAD23A, CSGALNACT1, NES, PNO1,
CLCA1, ABL1, SRSF10, GAL, CD38, DMD, CNN1, POSTN, KCNN3, PRR7, GNA11, CCND2, LAMA5, CENPB, VPS28, ENPP2, ROR1, ABCG2, JCHAIN, PAGE4, SH3BP4, FXYD1, TEAD4, MICALL1, VASP,
ID1, SLC4A4, APOE, DDX21, TMEM158, FXYD2, MAGEA3, DKK1, SPTBN1, PON2, CKB, CAPN6, DDAH1, ABCB6, TMEM132A, GAS2L1, ISYNA1, CASP10, NFKB2, PLAC8, NID1, ZNF580, EIF2S3, SUPV3L1, EPB41L4B,
CST5, MID1, ARL2BP, AGPAT5, ID3, MAN1C1, PFAS, HIP1, FGFR3, EXOSC2, RRS1, DCLK1, LRP5, IGFBP1, ZNF586, ORM1, QDPR, AMD1, TUBB6, USP13, PAK6, IGFBP3, GNLY, EFHD2, RXRA,
CHST2, NCS1, MIS18A, CHRNA1, CFAP298, UBXN7, FBXW2, PDE4B, EMX2, NXN, SDC3, CDA, PTPA, RBKS, KRT19, CRABP2, ZNF512B, PDLIM2, ANP32A, ARNT2, FASTKD1, PLIN3, DBN1, TBL1X, CLDN7,
YME1L1, MLLT11, RPS4Y1, EPHB2, CLU, HNRNPR, ITGA6, CCDC86, LTF, LPP, RARRES1, AQP4, FGG, EREG, PTGES, EIF5A, HDGFL3, NACC2, GUCA2A, ZNF544, CA12, ZC3H4
